Gene list: 15(S)-15-methylprostaglandin E2-7521
Species: Homo sapiens
Database: Enrichr library Old CMAP
Set type: genes differentially expressed after treatment with a drug or compound
Resource: http://www.broadinstitute.org/cmap/

Up-regulated or higher (100):
- DMWD (DM1 locus, WD repeat containing)
- TAF1C (TATA-box binding protein associated factor, RNA polymerase I subunit C)
- ZSCAN26 (zinc finger and SCAN domain containing 26)
- SAFB2 (scaffold attachment factor B2)
- DIO2 (iodothyronine deiodinase 2)
- RASAL1 (RAS protein activator like 1)
- FRK (fyn related Src family tyrosine kinase)
- CFAP410 (cilia and flagella associated protein 410)
- ZNF446 (zinc finger protein 446)
- DOK4 (docking protein 4)
- PLK4 (polo like kinase 4)
- HLA-G (major histocompatibility complex, class I, G)
- ADAM22 (ADAM metallopeptidase domain 22)
- TFIP11 (tuftelin interacting protein 11)
- MAP1A (microtubule associated protein 1A)
- SLC6A6 (solute carrier family 6 member 6)
- MAFB (MAF bZIP transcription factor B)
- CD22 (CD22 molecule)
- SOS2 (SOS Ras/Rho guanine nucleotide exchange factor 2)
- MVP (major vault protein)
- DTX3 (deltex E3 ubiquitin ligase 3)
- ZNF442 (zinc finger protein 442)
- SZT2 (SZT2 subunit of KICSTOR complex)
- ARHGAP45 (Rho GTPase activating protein 45)
- ADAP1 (ArfGAP with dual PH domains 1)
- STIM1 (stromal interaction molecule 1)
- PIGL (phosphatidylinositol glycan anchor biosynthesis class L)
- PLD2 (phospholipase D2)
- RAB3A (RAB3A, member RAS oncogene family)
- CRELD1 (CRELD disulfide isomerase 1)
- PLAGL1 (PLAG1 like zinc finger 1)
- USP27X (ubiquitin specific peptidase 27 X-linked)
- RABEP2 (rabaptin, RAB GTPase binding effector protein 2)
- EPN1 (epsin 1)
- KATNB1 (katanin regulatory subunit B1)
- AKAP12 (A-kinase anchoring protein 12)
- AP1S2 (adaptor related protein complex 1 subunit sigma 2)
- NFATC3 (nuclear factor of activated T cells 3)
- GLYR1 (glyoxylate reductase 1 homolog)
- NXT2 (nuclear transport factor 2 like export factor 2)
- ATP9A (ATPase phospholipid transporting 9A)
- TMT1A (thiol methyltransferase 1A)
- MINDY3 (MINDY lysine 48 deubiquitinase 3)
- ITPR2 (inositol 1,4,5-trisphosphate receptor type 2)
- ANK3 (ankyrin 3)
- SYNGR3 (synaptogyrin 3)
- RECQL4 (RecQ like helicase 4)
- ABCC4 (ATP binding cassette subfamily C member 4 (PEL blood group))
- PPIL2 (peptidylprolyl isomerase like 2)
- NUS1P3 (NUS1 pseudogene 3)
- HIVEP3 (HIVEP zinc finger 3)
- MAPKAPK2 (MAPK activated protein kinase 2)
- ARHGAP26 (Rho GTPase activating protein 26)
- VPS13D (vacuolar protein sorting 13 homolog D)
- RASAL2 (RAS protein activator like 2)
- BMP8A (bone morphogenetic protein 8a)
- LRCH1 (leucine rich repeats and calponin homology domain containing 1)
- ARHGAP1 (Rho GTPase activating protein 1)
- ZC3H13 (zinc finger CCCH-type containing 13)
- ZNF665 (zinc finger protein 665)
- LOC100287076
- PAFAH2 (platelet activating factor acetylhydrolase 2)
- GNL3LP1 (G protein nucleolar 3 like pseudogene 1)
- GPR137 (G protein-coupled receptor 137)
- RNF43 (ring finger protein 43)
- ZNF34 (zinc finger protein 34)
- DHX35 (DEAH-box helicase 35)
- CTAGE9 (CTAGE family member 9)
- SPRYD7 (SPRY domain containing 7)
- ETNK2 (ethanolamine kinase 2)
- MR1 (major histocompatibility complex, class I-related)
- LIPE (lipase E, hormone sensitive type)
- MIER2 (MIER family member 2)
- CHKB (choline kinase beta)
- SLC16A10 (solute carrier family 16 member 10)
- GPATCH4 (G-patch domain containing 4 (gene/pseudogene))
- CCT6B (chaperonin containing TCP1 subunit 6B)
- CLCN2 (chloride voltage-gated channel 2)
- ZNF783 (zinc finger protein 783)
- SHARPIN (SHANK associated RH domain interactor)
- PDE3B (phosphodiesterase 3B)
- SNRNP200 (small nuclear ribonucleoprotein U5 subunit 200)
- DUSP6 (dual specificity phosphatase 6)
- SUPT7L (SPT7 like, STAGA complex subunit gamma)
- IKBKB (inhibitor of nuclear factor kappa B kinase subunit beta)
- ARHGAP33 (Rho GTPase activating protein 33)
- CYLD (CYLD lysine 63 deubiquitinase)
- HROB (homologous recombination factor with OB-fold)
- CTH (cystathionine gamma-lyase)
- NFKB2 (nuclear factor kappa B subunit 2)
- ELSPBP1 (epididymal sperm binding protein 1)
- B3GNT4 (UDP-GlcNAc:betaGal beta-1,3-N-acetylglucosaminyltransferase 4)
- ST3GAL5 (ST3 beta-galactoside alpha-2,3-sialyltransferase 5)
- SFTPB (surfactant protein B)
- LRRC61 (leucine rich repeat containing 61)
- HOXC8 (homeobox C8)
- PIDD1 (p53-induced death domain protein 1)
- HFE (homeostatic iron regulator)
- ZNF532 (zinc finger protein 532)
- DGCR8 (DGCR8 microprocessor complex subunit)

Down-regulated or lower (100):
A4GALT ACTL8 AMPD1 ANPEP AP3M2 APLP1 ARHGEF17 ARSB ATAT1 BAHCC1 BFSP1 BTNL3 C10orf95 C9 C9orf40 CA11 CAMK1 CAMK4 CCDC71 CCL17 CCNO CENPO CEP295 CHRNB2 CHST5
CLCN6 CLDN14 CTC1 DGCR11 DPY19L1P1 DUSP26 EPHX2 FAAH FAM110B FOXF2 GABRR2 GADD45G GNG4 HOXA4 HOXA6 HSPA1L INTS14 IRGC ITGA8 ITM2C KCNK12 KCNK15 KLHL25 LMBR1L LOC100131510
LOC100286937 LOC100287659 LRRC37A3 MACF1 MAP3K8 MAPK8IP1 MGC12488 MICAL1 MMRN2 MRAS MVD NNAT NOCT NYNRIN ODZ3 OPA3 OR1D2 OR2H1 PCDHA9 PCDHB13 PHC1 PTGER2 RFTN1 RPL13P5 SLC10A1
SLC12A6 SLC67A1-AS SNX29 SPARCL1 STAB2 TAB1 TCTN2 TESK2 TH THRAP3 TNFSF9 TRAF2 TRAIP TRAPPC14 TRIM5 TTBK2 TWF2 UCN UNC119 VEGFC WDR25 WDR33 WLS ZNF205 ZNF586
